CPC004 HA1E 24H-rhamnetin-10.0
Homo sapiens, Enrichr library LINCS L1000 Chem Pert

Set type: genes differentially expressed after treatment with a drug or compound
Resource: https://clue.io/

Up-regulated or higher (79):
- ACTG1 (actin gamma 1)
- ACTL6B (actin like 6B)
- ADAM10 (ADAM metallopeptidase domain 10)
- ADARB1 (adenosine deaminase RNA specific B1)
- ADRA1A (adrenoceptor alpha 1A)
- AK2 (adenylate kinase 2)
- ALDH3A1 (aldehyde dehydrogenase 3 family member A1)
- APEH (acylaminoacyl-peptide hydrolase)
- APOC1 (apolipoprotein C1)
- ARHGAP12 (Rho GTPase activating protein 12)
- ARHGAP25 (Rho GTPase activating protein 25)
- ASCL1 (achaete-scute family bHLH transcription factor 1)
- ASRGL1 (asparaginase and isoaspartyl peptidase 1)
- AXIN1 (axin 1)
- B9D2 (B9 domain containing 2)
- BAG3 (BAG cochaperone 3)
- C2CD5 (C2 calcium dependent domain containing 5)
- CACNA1I (calcium voltage-gated channel subunit alpha1 I)
- CD320 (CD320 molecule)
- CD40 (CD40 molecule)
- CDC14B (cell division cycle 14B)
- CDH3 (cadherin 3)
- CDHR1 (cadherin related family member 1)
- CEP104 (centrosomal protein 104)
- CEP76 (centrosomal protein 76)
- COLGALT2 (collagen beta(1-O)galactosyltransferase 2)
- CREB1 (cAMP responsive element binding protein 1)
- CYP2J2 (cytochrome P450 family 2 subfamily J member 2)
- DDR2 (discoidin domain receptor tyrosine kinase 2)
- DPF2 (double PHD fingers 2)
- ENPP1 (ectonucleotide pyrophosphatase/phosphodiesterase 1)
- EPHX2 (epoxide hydrolase 2)
- EPS8 (EGFR pathway substrate 8, signaling adaptor)
- FOXC2 (forkhead box C2)
- GCFC2 (GC-rich sequence DNA-binding factor 2)
- GOSR1 (golgi SNAP receptor complex member 1)
- HBB (hemoglobin subunit beta)
- HHLA1 (HHLA1 neighbor of OC90)
- HLA-DRA (major histocompatibility complex, class II, DR alpha)
- IER3IP1 (immediate early response 3 interacting protein 1)
- IGHM (immunoglobulin heavy constant mu)
- IL12A (interleukin 12A)
- IL16 (interleukin 16)
- INO80B (INO80 complex subunit B)
- IPO7 (importin 7)
- ISYNA1 (inositol-3-phosphate synthase 1)
- ITGA2B (integrin subunit alpha 2b)
- ITGB2 (integrin subunit beta 2)
- ITGB3 (integrin subunit beta 3)
- ITPK1 (inositol-tetrakisphosphate 1-kinase)
- JUN (Jun proto-oncogene, AP-1 transcription factor subunit)
- KCNQ2 (potassium voltage-gated channel subfamily Q member 2)
- MAIP1 (matrix AAA peptidase interacting protein 1)
- NEMP1 (nuclear envelope integral membrane protein 1)
- NPHP4 (nephrocystin 4)
- OSBPL7 (oxysterol binding protein like 7)
- PGAM1 (phosphoglycerate mutase 1)
- PPFIBP2 (PPFIB scaffold protein 2)
- PPIA (peptidylprolyl isomerase A)
- PPP1CC (protein phosphatase 1 catalytic subunit gamma)
- PTGES (prostaglandin E synthase)
- PTMA (prothymosin alpha)
- QKI (QKI, KH domain containing RNA binding)
- RELB (RELB proto-oncogene, NF-kB subunit)
- RETREG2 (reticulophagy regulator family member 2)
- RPAIN (RPA interacting protein)
- SASH3 (SAM and SH3 domain containing 3)
- SIGLEC8 (sialic acid binding Ig like lectin 8)
- SNCA (synuclein alpha)
- SNX11 (sorting nexin 11)
- SPICE1 (spindle and centriole associated protein 1)
- SYNRG (synergin gamma)
- TSKU (tsukushi, small leucine rich proteoglycan)
- WASHC3 (WASH complex subunit 3)
- YIPF1 (Yip1 domain family member 1)
- ZNF821 (zinc finger protein 821)
- ZWILCH (zwilch kinetochore protein)
- ZWINT (ZW10 interacting kinetochore protein)
- ZXDB (zinc finger X-linked duplicated B)

Down-regulated or lower (76):
ARHGAP28, DNPH1, ZNF10, DSG2, ALMS1, NOTCH1, CRISP1, NAXD, CA12, CLTA, FXYD5, CPS1, ABCC6, AGRN, ZNF783, BCLAF1, ZSCAN12, GNB5, ETF1, ZNHIT6, ABCE1, KDELR2, ADAMTS2, CCDC92, PRKACA,
ZNHIT2, KCTD5, CEP135, P4HA2, BID, MTCL1, CD28, EML3, H4C4, EIF2B3, CDK5RAP3, ANAPC5, FAM149B1, ZPBP, DDR1, CEACAM5, KNOP1, KNG1, BBIP1, ODR4, CHRDL1, BEND5, CCR9, SMC4, ATP2C1,
GET1, ABCA2, AP1M2, C6orf47, XBP1, CEP85, DYNC2LI1, HCN2, GMNN, HESX1, PLEKHJ1, ABI2, ACSBG1, ZNF79, ATG3, SH3BP5, ADAM17, CYP2A7, SLC37A4, MAPKAPK5, CACNB1, ASAP3, CPS1-IT1, RPL39L, HADHA,
C6orf62
